Organism: Homo sapiens
Source: Enrichr library LINCS L1000 Chem Pert
Set type: genes differentially expressed after treatment with a drug or compound
Resource: https://clue.io/

Up-regulated or higher (67):
ATP2B1, ACSF2, WFDC8, NPR2, PPIL2, APOE, CCDC144A, ADCK2, SPAG7, ALDH1A3, LEPR, ESYT1, ATRAID, WSB1, SKIC2, AKT1, ADAMTS8, GPER1, CEP72, CAPRIN1, PPIA, ANKRA2, H2AX, CLN8, ACTB,
ASIC2, WASHC3, HAX1, INHBE, PLS1, TCF12, LPAL2, POLG2, WASHC4, HBB, CEBPZ, ATXN2L, CFH, DLGAP2, KRT84, FOXF1, AURKA, ADCYAP1, PPP2R5B, ADH5, DPM2, CEP85, CFLAR, IPO9, LIMCH1,
MEST, BMP1, IQGAP1, NPAS2, APOF, CCKAR, ABCC8, ETV2, ETAA1, BTD, NPM1, CD8B, RAB14, PUS7L, GAPVD1, CDKN2D, ITGBL1

Down-regulated or lower (69):
ADAMTS6, ADGRE5, ANKRD36BP2, APBA2, ARHGAP15, ASAH1, ASIC1, ATG4B, ATP2C1, ATP6V0A2, BRD4, C19orf53, C6orf62, CABIN1, CACFD1, CAPN2, CASP3, CDHR5, CDK2, CINP, CLCA1, CNOT4, COPB2, CPNE3, CR2,
CROCC, CSRNP2, CYP1A1, CYP2A7P1, DCHS1, DCTN1, DLK2, DNAJC9, DOT1L, DPP6, EED, EFCAB14, EIF4EBP1, EXOC7, FBN1, FBXO11, FER1L4, FHL1, GGA1, GUF1, H2AC4, H2AC6, HAND2, HDGFL3, HGFAC,
HLA-DQB1, HLA-DRA, HNRNPH2, KYAT3, LPGAT1, MBNL2, NFE2L2, PAK6, PRKACA, RFX5, RPL39L, SCARB1, SHB, SMNDC1, SRC, TGFBR2, TPD52L2, UBE3B, ZMYM2

Set: CPC019 VCAP 24H-BRD-K71303366-10.0
